Organism: Homo sapiens
Source: Harmonizome dataset Carcinogenome Chemical Perturbation Carcinogenicity Signatures
Set type: small molecule perturbation
Association: gene-small molecule perturbation associations by differential expression of gene following small molecule perturbation
Measurement: gene expression by L1000 assay

Increased expression (15):
P4HTM E2F2 ABCC5 INPP4B MAP7 HERC6 TIAM1 TREM1 HEBP1 PLSCR1 PHKG2 FAIM ZFP36 GPER1 MAMLD1

Decreased expression (14):
- UGDH (UDP-glucose 6-dehydrogenase)
- SCAND1 (SCAN domain containing 1)
- CDC20 (cell division cycle 20)
- CNDP2 (carnosine dipeptidase 2)
- TLR4 (toll like receptor 4)
- TNFRSF21 (TNF receptor superfamily member 21)
- TXNRD1 (thioredoxin reductase 1)
- MAPK13 (mitogen-activated protein kinase 13)
- GDF15 (growth differentiation factor 15)
- HSD17B11 (hydroxysteroid 17-beta dehydrogenase 11)
- DNM1L (dynamin 1L)
- LOC124907782 (dual specificity protein phosphatase 22)
- RGS2 (regulator of G protein signaling 2)
- OXA1L (OXA1L mitochondrial inner membrane insertase)

Set: CRCGN014_HEPG2_24H:F16
2,4,6-trimethylaniline 20.07 um perturbation at 24 h in HEPG2 (Carcinogenome)
